Pravastatin (sodium)_A498
Homo sapiens, Harmonizome dataset Tahoe Therapeutics Tahoe 100M Perturbation Atlas

Pravastatin (sodium) perturbation in A498 cell line (Tahoe Therapeutics)

Set type: drug perturbation
Association: gene-drug perturbation associations by differential expression of gene following drug perturbation
Measurement: gene expression by RNA-seq

Increased expression (100):
VIM, NAV2, MYH9, RPL26, UACA, MT2A, RPL37A, TRIO, ANKRD11, RPS8, HNRNPA2B1, HSP90AB1, KCNMA1, PTMA, NAP1L1, ATP13A3, RPS6, ABCA1, FRMD4A, YWHAG, NPM1, SEPTIN9, RPS17, ANKRD33B, EIF3A,
HDGF, TMSB10, IRS2, RPL23, HSP90AA1, CALM2, RPS12, SET, BZW1, CBX3, MKNK2, KLF7, RPS27A, CKAP5, AKAP9, PRRC2C, CADM1, GLS2, CAVIN1, CXCL8, PPP1R15A, AHNAK, RACK1, LUC7L3, RPLP2,
PTPRJ, RPS3, RPL31, CENPF, MYL6, IGFN1, UBA6, WDR43, PAX8, ANKIB1, NRIP1, EIF3E, SPTBN1, RPL30, AKAP12, ANXA5, OGA, BDP1, NFE2L1, RPS2, KMT2C, TM9SF2, RB1CC1, FMNL2, RAI14,
RPL9, PRPF40A, ARRDC3, RPS19, RPS27, TOMM20, FAM107B, SERPINE1, GARS1, LMNA, YWHAZ, CELF1, SHB, UQCRB, RNF149, RPL5, ITSN2, DSTN, DENND2B, GIGYF2, TAF1D, PSMA5, TPST1, GOLGA4, CSNK1G1

Decreased expression (100):
- IGFBP3 (insulin like growth factor binding protein 3)
- GAPDH (glyceraldehyde-3-phosphate dehydrogenase)
- PABPC1 (poly(A) binding protein cytoplasmic 1)
- FTL (ferritin light chain)
- FTH1 (ferritin heavy chain 1)
- GLIS3 (GLIS family zinc finger 3)
- CP (ceruloplasmin)
- ASPH (aspartate beta-hydroxylase)
- CSF1 (colony stimulating factor 1)
- TXNRD1 (thioredoxin reductase 1)
- CD44 (CD44 molecule (IN blood group))
- P4HB (prolyl 4-hydroxylase subunit beta)
- GPC6 (glypican 6)
- RNF213 (ring finger protein 213)
- EXT1 (exostosin glycosyltransferase 1)
- PFN1 (profilin 1)
- ICAM1 (intercellular adhesion molecule 1)
- PDIA3 (protein disulfide isomerase family A member 3)
- RIGI (RNA sensor RIG-I)
- PHLDA1 (pleckstrin homology like domain family A member 1)
- UBC (ubiquitin C)
- SLC7A11 (solute carrier family 7 member 11)
- HLA-B (major histocompatibility complex, class I, B)
- AKR1B1 (aldo-keto reductase family 1 member B)
- ZSWIM6 (zinc finger SWIM-type containing 6)
- MAP1B (microtubule associated protein 1B)
- KYNU (kynureninase)
- MX1 (MX dynamin like GTPase 1)
- CTSD (cathepsin D)
- TFPI (tissue factor pathway inhibitor)
- PALLD (palladin, cytoskeletal associated protein)
- CA12 (carbonic anhydrase 12)
- VCL (vinculin)
- HSPB1 (heat shock protein family B (small) member 1)
- TSHZ2 (teashirt zinc finger homeobox 2)
- SOD2 (superoxide dismutase 2)
- EPS8 (EGFR pathway substrate 8, signaling adaptor)
- VCAM1 (vascular cell adhesion molecule 1)
- PKM (pyruvate kinase M1/2)
- EGR1 (early growth response 1)
- CYB5R3 (cytochrome b5 reductase 3)
- PARP14 (poly(ADP-ribose) polymerase family member 14)
- MKLN1 (muskelin 1)
- ARF1 (ARF GTPase 1)
- PDE4D (phosphodiesterase 4D)
- GDF15 (growth differentiation factor 15)
- NDRG1 (N-myc downstream regulated 1)
- IFIT2 (interferon induced protein with tetratricopeptide repeats 2)
- OSMR (oncostatin M receptor)
- VDAC1 (voltage dependent anion channel 1)
- TAGLN2 (transgelin 2)
- ZBTB20 (zinc finger and BTB domain containing 20)
- LOC112694756 (uncharaterized LOC112694756)
- HSPA5 (heat shock protein family A (Hsp70) member 5)
- FNDC3B (fibronectin type III domain containing 3B)
- IMMP2L (inner mitochondrial membrane peptidase subunit 2)
- HSP90B1 (heat shock protein 90 beta family member 1)
- PLOD2 (procollagen-lysine,2-oxoglutarate 5-dioxygenase 2)
- SPARC (secreted protein acidic and cysteine rich)
- RAB1A (RAB1A, member RAS oncogene family)
- SP100 (SP100 nuclear body protein)
- RAB7A (RAB7A, member RAS oncogene family)
- SETX (senataxin)
- ANXA2 (annexin A2)
- ACLY (ATP citrate lyase)
- IARS1 (isoleucyl-tRNA synthetase 1)
- MDM2 (MDM2 proto-oncogene)
- TUSC3 (tumor suppressor candidate 3)
- HMGB1 (high mobility group box 1)
- HMGCS1 (3-hydroxy-3-methylglutaryl-CoA synthase 1)
- EPAS1 (endothelial PAS domain protein 1)
- CXXC1 (CXXC finger protein 1)
- FOSB (FosB proto-oncogene, AP-1 transcription factor subunit)
- PLSCR1 (phospholipid scramblase 1)
- FNDC3A (fibronectin type III domain containing 3A)
- ARIH1 (ariadne RBR E3 ubiquitin protein ligase 1)
- NR3C1 (nuclear receptor subfamily 3 group C member 1)
- NRP1 (neuropilin 1)
- PLS3 (plastin 3)
- ZNF644 (zinc finger protein 644)
- HLA-C (major histocompatibility complex, class I, C)
- IRF1 (interferon regulatory factor 1)
- FN1 (fibronectin 1)
- SCFD2 (sec1 family domain containing 2)
- GCLM (glutamate-cysteine ligase modifier subunit)
- INSIG1 (insulin induced gene 1)
- ZNF207 (zinc finger protein 207)
- NHERF1 (NHERF family PDZ scaffold protein 1)
- TOB1 (transducer of ERBB2, 1)
- PLK2 (polo like kinase 2)
- ACTG1 (actin gamma 1)
- ZC3HAV1 (zinc finger CCCH-type containing, antiviral 1)
- NFKBIZ (NFKB inhibitor zeta)
- CREB3L2 (cAMP responsive element binding protein 3 like 2)
- FUS (FUS DNA/RNA binding protein)
- OAS3 (2'-5'-oligoadenylate synthetase 3)
- BLZF1 (basic leucine zipper nuclear factor 1)
- MAP1LC3B (microtubule associated protein 1 light chain 3 beta)
- MYADM (myeloid associated differentiation marker)
- OAS2 (2'-5'-oligoadenylate synthetase 2)
